Organism: Homo sapiens
Source: Enrichr library LINCS L1000 Chem Pert
Set type: genes differentially expressed after treatment with a drug or compound
Resource: https://clue.io/

Up-regulated or higher (172):
KCND3, EPB41L3, ATN1, HS2ST1, RREB1, PANX1, APOOL, HHLA1, CCDC6, UGCG, ANKRD49, WSB1, HSP90B1, OSGIN1, DUSP22, DICER1, CEP104, OAT, ACOX1, TEAD3, ARHGEF3, KCNMA1, KRT5, CDV3, CRADD,
TBC1D31, RNF34, ABR, SOX11, LHCGR, IL15, KHSRP, MDN1, NPHP4, PCDH1, TNK2, TGFB2, MACIR, ETV1, PRG4, POU5F1P4, ANK1, TBC1D1, DHRS7, KCNJ12, CRAT, FFAR2, AASS, EIF3A, KIF18B,
IKZF4, AKR1C3, MAN2B1, EGF, PIK3C3, CAPRIN1, SYK, TGFB3, NTRK2, MAGOHB, PSORS1C2, CHD4, CARMIL1, MAPKBP1, GPATCH8, ATP6V0E1, ZNF329, FOXI1, NFIB, CCND2, BCAN, SPAG7, PTK2B, RBFOX1, CMAHP,
ST3GAL5, FZD1, GADD45A, NR0B2, PTPRF, AGO2, BFSP2, DCAF11, HIGD2A, ZNF10, DTL, NRP2, CERS4, CA4, AP2B1, POLD4, NDUFA13, HSPH1, XBP1, TNNT1, DDX28, DUSP7, AURKA, TMPRSS3, ANAPC5,
REEP4, WASHC3, MELK, CCT6A, AHI1, ANKRD2, GTF2H2B, TRAM1, CCKAR, CYLD, LAMB4, PMP22, RPA1, CLEC16A, CCR1, AP5Z1, H2BC4, CCNA1, ATP2B2, APOE, CALCRL, GART, GRTP1, BCL7C, HS3ST1,
MAB21L1, ZNF493, ARID5B, ARL3, PCLAF, DNAH6, CIAO3, NHLRC2, GTF2E2, ADAM17, ALDH1L1, C6orf15, ALDH18A1, LTBP4, ZNF512B, LAP3, DLEC1, BTG3, MLN, SNX3, NPHS1, AIRIM, EPS8, ARHGEF10, EPHX2,
LIG3, BTN3A2, RASL12, BMP7, NR0B1, ART1, AQP7, DDX10, UTP14A, CLCNKB, GJB3, INVS, ANP32E, NPEPL1, HNF4G, TLR5, KRT10, ARHGAP12, ATP5F1D, CILP, ZWINT, FOXC2

Down-regulated or lower (170):
PIGB, RBM23, ASMT, EFCAB14, CAPN6, ABCC3, BLCAP, ELAVL2, CD4, HAUS7, FBLN1, APEH, CPNE1, DUSP4, CCPG1, CYP2C9, C10orf95, DYNC2LI1, SOCS2, BACE2, CHRNA3, EIF3G, FOXD2, ACKR3, F2RL1,
DCAF16, PROS1, KARS1, CDC42EP2, HMBS, BAZ2A, JADE2, SLC25A46, ABCA6, CDC42, STC1, COG7, APC2, ADRB1, GPR161, NPAS2, CRHR2, CR2, TARBP1, PIGK, NIBAN1, SPTAN1, AAK1, FBXO11, BCAT1,
CENPM, CEACAM5, DCTN5, NOSIP, TATDN2, BCS1L, DDB2, CSPG4, NPC1, GPX2, TRAPPC6A, DIMT1, CHRNA4, ADAM28, BMX, PPFIBP1, PLXND1, ARF1, COPB2, CTNND1, CENPS, NR2C2, ATXN7L1, DICER1, ARL4A,
IGSF3, CSF2RA, FPGT, FBP2, BCLAF1, ETHE1, CASP2, CDKN2D, PLP1, HUNK, PRKACA, NAXD, RAB11B, QTGAL, FANCI, COL4A3, SPAG4, CMPK1, AURKA, GNG11, CCNL2, ACSBG1, PTGER4, ABHD4, CD84,
MRPL24, STXBP1, NR2E1, PAFAH1B1, MMP1, ATP7A, CAPRIN2, ACOT9, ICAM3, ATP6V0C, H2BC8, TENT4A, ALDH4A1, ITSN2, SEC61A2, CROCC, FERMT2, ABHD2, DNAJB4, ACLY, SMNDC1, ADAM2, CSTF1, DNAJC9, EPS8L1,
MBNL1, EEF1G, CTTN, COL18A1, CLXN, RBM6, YJU2, ATF7IP, TRMO, CLK2, LINC00574, ARFGAP1, DSG2, ESS2, RIDA, EXOC7, PGRMC1, GOSR1, AKT1, SNTB2, MOG, GMDS, ERG28, HOXD10, ADAMTS12,
CLASP2, YRDC, IFRD2, P2RY13, DEPDC5, CDT1, AGRN, SLF2, DDO, CCDC7, PLS3, GCAT, CPNE3, CTSD, GAPDH, CSNK2A1, NUP210, ABCA2, CTNNA1, FGFR2

Gene list: CPC006 VCAP 24H-chaetocin-0.08
